Gene set: AB-70-GR31_1uM
Species: Homo sapiens
Database: Harmonizome dataset NIBR DRUG-seq U2OS MoA Box Gene Expression Profiles
Description: Dose=1uM, Alitretinoin, ABCA1 Expression Enhancers;Retinoid RAR Agonists;Retinoid RXR Agonists targeting ABCA1, RARA, RXRA (Novartis, 449171)
Link: https://pubchem.ncbi.nlm.nih.gov/compound/449171
Set type: drug perturbation
Association: gene-drug perturbation associations by differential expression of gene following drug perturbation
Measurement: gene expression by RNA-seq

Increased expression (57):
HMGA1, FKBP1A, TGM2, TIMP1, MFSD2B, EIF4EBP1, CCT7, SRMS, EIF6, TAGLN, RHOF, UQCC3, KRT18, KRT8, EFHD2, PDLIM4, UPP1, SNRPB, PLEC, BOP1, SNX8, NTHL1, IPO4, RPL37A, WDR46,
IGFBP6, NDUFA9, MICOS13, EIF5AL1, FARSA, RPS15, SSR4, SNRPA, TBCB, NDUFV1, SMARCD2, IMPDH2, AP2S1, LSM7, RPLP2, CHMP2A, MAP7D1, PLAC8, NDUFB10, MRPL12, MYL2, NAA10, ZYX, COX8A, PUS1,
SCYL1, LMF2, WDR18, EXOSC5, PSMC3, ADRM1, POLR2E

Decreased expression (72):
CLPTM1L, CRYAB, TPT1, FKBP1B, PRCP, MSMO1, BMP4, RHOQ, EDN2, GLRX5, TPM1, MAGED1, C1GALT1, TSPAN6, SNX3, AKIP1, TGIF1, CMC4, SPTLC1, S100A10, GNAS, ZDHHC4, ANXA10, PPP1R2, MYD88,
KHDRBS3, OGA, MTFR1, CANX, TMSB4X, TIMP3, POLG2, SOX4, RMI2, C14orf119, EMP2, RMDN1, FARP1, CITED2, ACKR3, MASTL, ORC4, EPDR1, AJUBA, ALS2, EEF1A1, FAM107B, RFK, CCNG1, IDI1,
NFATC1, SNX2, ACSS2, STMN1, KDM5B, DHRS4L2, PRAME, ANO8, TMEM123, BEST1, AHNAK2, CREG1, PINK1, SDHD, PPP1CC, TUBA1A, WIZ, FSTL1, KLHDC2, TMEM98, PDHB, MAP3K4
